CRCGN016_MCF10A.TP53.M_24H:E20
Homo sapiens, Harmonizome dataset Carcinogenome Chemical Perturbation Carcinogenicity Signatures

clotrimazole 32.93 um perturbation at 24 h in MCF10A.TP53.M (Carcinogenome)

Set type: small molecule perturbation
Association: gene-small molecule perturbation associations by differential expression of gene following small molecule perturbation
Measurement: gene expression by L1000 assay

Increased expression (1000):
CXCL2, TXNRD1, HMOX1, GLRX, P4HA2, GFPT1, PCK2, MTHFD2, CTSL, SQSTM1, SLC7A11, SLC1A4, RAB11FIP2, WFS1, DNAJB2, DDX10, LRP10, NUCB2, PRAF2, POLD4, CHAC1, UGDH, WIF1, FOXO4, RAP1GAP,
RELB, PYCR1, GRB10, ALAS1, ARHGEF2, ST3GAL5, SSBP2, OSGIN1, CCDC92, COMP, WIPI1, CADM1, ABHD4, P3H1, EDEM1, PHGDH, CCPG1, FYN, AARS1, PGPEP1, ABCG1, APH1B, UBQLN2, SIL1, CYP4F11,
VPS11, FAM114A1, MSRA, ATF6, CARS1, HYOU1, STIMATE, LOC114841035, TXLNA, SLC6A9, LIN7A, NDST2, CACFD1, KLHL9, TRIB1, GPC1, AKR1C3, ZNF419, SLC3A2, P2RX3, TM6SF1, CXCL3, XPOT, KLHL21, CRAT,
COLQ, ABCC1, NR0B1, RNF103, BCORL1, LOC128125814, ADRA2C, NCF2, CDPF1, EIF4EBP1, ASNS, UNC5B, ABCC5, PSAT1, JRKL, MAP1B, VPS8, OR10H1, ULBP1, NEUROG3, AMN, ST3GAL1, GK, CRISP2, FGF20,
C2CD3, KIF13B, STC2, VPS9D1, CASK, VSIG2, DOK1, SLC26A1, EPHX1, PLEKHS1, POMT2, ALOXE3, FGF12, KDM4A, UST, ROM1, JAM3, COPZ2, WNT11, APOBEC3F, RPS6KA2, IL1B, TMEM59, FUT1, IDUA,
KRT3, RNLS, MUC13, SLC6A11, MBD5, IL3RA, MSI1, PCBP3, ACSS3, GRIN2C, BICDL1, EFCAB6, LMX1B, NGB, GPX2, CCDC30, PAPPA2, SLC34A1, DOCK5, SDK2, INHBE, STX5, EMSY, MPPED1, MACO1,
IGHMBP2, LARP6, MILR1, FAH, PCYT1B, KIF17, FUT5, CABYR, S1PR2, HSD17B14, KIFC3, MRC2, WIPF1, ANKRD44, GAA, SNED1, TMEM156, ADARB2, TUT1, IQSEC2, CLDN14, GRIK4, CIRSR, RAPSN, CPLANE2,
LPAR2, CBARP, CAB39L, SLCO3A1, AGO4, CYP2W1, TRPV4, CA6, WDTC1, MSX2, SPX, EGF, INSL4, SEPHS2, TBC1D19, LILRB5, PHF21A, TMEM212, SEL1L, TECPR2, BRAF, TTLL7, CST8, TBX4, STARD3,
AGR2, OR10H3, OGFOD2, IBSP, VRTN, BSDC1, MMP19, AAMDC, UBQLN3, TP53TG5, FLVCR2, CXCL5, DGKG, RASL11B, OSGIN2, TRPV5, DCUN1D2, LMTK1, MATN1, GCM1, NUPR1, DLX5, PTH1R, SMR3A, DNAJC12,
VPS13B, TOX3, PFKFB4, HDLBP, NPPA, RPS6KA6, SYNE3, PLD2, PMAIP1, KIAA1614, KCNJ10, CYSLTR2, PDZD7, VAT1, LMF1, ZNF516, KIF26B, TNN, HOXA3, ACVR1, BCOR, EMX2, C5AR1, INPPL1, PRDM14,
DKKL1, SLC2A4, STT3A, SSTR5, NEU2, GARS1, GNL1, ZC2HC1C, ZNF75D, ZFR2, GEMIN8, SPATA31A3, ADGRG3, MYLK, ZNF696, NPHP1, GDF5, TFE3, TWF2, PTP4A3, BAMBI, FSTL4, MAGED2, ACTL7B, RSF1,
DENND4A, ARID3A, HSD3B2, BRDT, SCN4A, TSBP1, CPT1A, PTCRA, MAP1LC3B, LEF1, PRH1-TAS2R14, STK10, TRIM62, ELAVL3, ZNF660-ZNF197, IFT88, CHRNA2, CATSPERB, GMFG, CR1, AKAP4, ZNF358, GTPBP2, MYF5, ZPR1,
ARCN1, TNFSF11, ADGRG1, GOLGA3, APBB1, HOXB8, ABHD8, RFX3, PODNL1, NPBWR2, OS9, CLUL1, SCT, KCTD17, CCDC87, GSTZ1, CORT, CTC1, SEMA5A, EMILIN2, DNAH3, PTPRT, FAM193A, CCR3, LRCH3,
ZBTB3, AGAP2, SLC16A10, PCDHA10, SAMD14, ATF3, GDI1, MAPK8IP1, FGG, GALR2, ZNF235, IGF2R, OR3A2, CCDC170, REM1, ZSCAN2, HLCS, DLX6, HKDC1, OXT, KDM4D, VAX2, OTUD7B, ZNF257, FRAS1,
CSGALNACT2, KDM5A, SPAG6, CAPN11, C5AR2, ICAM5, CD55, IRGC, RGL4, KCNA10, NSD1, MTUS2, CCR8, CLEC5A, ADAMTS9, SLC5A2, CEMP1, PDE6G, GCNT4, LPCAT3, TTC17, PROP1, CSPP1, PLEKHO2, MAP1LC3C,
WRNIP1, TMOD2, TBCEL, SIK2, PSPN, CEMIP2, LGI2, ITPR2, ADAM2, ORAI3, PDGFA, CDON, DMRT1, HTR7, PEX5L, ITGAX, CNTN6, AICDA, KDM6B, CDK5RAP2, RBP4, DCAF4, OLAH, KCNQ4, PLCG2,
SHOX, GPT, FKRP, EXD3, CSF2, MROH7, CDH12, CAMTA2, PF4V1, CCS, STK32B, MYH13, PCDHB8, SYNRG, KCNG2, TBC1D8B, INO80D, CMKLR2, PHAF1, TM4SF20, JHY, DDIT4, CELA2B, DDX43, PRDM8,
FBXO24, UGT2B4, LUZP2, BICRA, ENTHD1, SLC38A7, RNASE12, IL1RAPL2, IFT54, PDCD1LG2, USP47, ACTR8, CRISP3, CTSE, PTPRD, CTF1, TRIM49B, PPP2R5B, TTC21B, OR1E2, PDHA2, CHRNE, ATP9B, FGB, CPNE2,
SPATA31C1, LPO, TEC, HMGCL, UNC5C, PEDS1, CACNA1E, B3GALT4, ZNF711, TLR6, ADGRE2, HID1, KRT12, BMP15, OMP, CYP24A1, CCL27, PLA2G2F, IL1RAPL1, HGD, CACNA1D, SNTG2, SMR3B, CACNA1C, RCBTB1,
UPK2, DYRK3, SPATA2L, THBS3, MATN4, HAO2, NSD3, CALCOCO2, OR1E1, GNA12, MYH4, BTK, SCN10A, GCM2, SPATA17, TES, LNPEP, LGALS13, SPATA7, OR7A10, GP6, TREH, IL22, RAB4B, DNAI7,
FGF6, DMTF1, GSTA3, NRCAM, CD226, ADAMTS7, HECTD4, FDXR, SAGE1, EIF2AK3, TLL2, ATP4B, GFM1, KRTAP2-3, SDF2, FBXL7, VAMP4, CNMD, ZNRF4, ASCL3, GLP1R, CDH9, PID1, ABHD6, CFAP73,
SLC38A6, GAREM1, NECTIN1, CCT8L2, CST2, GSTA1, ZC4H2, MAP6D1, JMJD7, TFF2, LY6G6F-LY6G6D, MAGEC3, ZNF764, WNT5B, DNAH2, IL37, ZNF80, GTF2IRD2B, TUBA8, IER3, GPR135, TALDO1, ACOXL, GFI1, PRX,
TBXAS1, WDR25, KCNE1, ACRV1, CRYGB, SLC12A4, DNASE2, ST8SIA4, MAGEB3, ATG13, HIP1R, CHRNG, SNAI1, P4HA1, AVEN, GPR162, KCNA2, GCLM, NKX2-8, ST8SIA5, MTM1, GAD1, TAS2R16, ONECUT1, CEACAM4,
VCY1B, ATP2B1, CERS2, NRDE2, TM9SF2, TIMP2, MASP2, ATG2B, PILRA, CEP41, RIPPLY3, GNAT2, DNASE2B, TSSK1B, ABCB9, MOCS1, DYNC1I1, CCDC40, PRSS50, SLC18A3, KCNMB3, NR5A1, PAPPA, DNAJC1, CEP164,
ZBTB22, MAP3K20, PBXIP1, MERTK, RHD, PRKN, LOC107985101, ZNF446, OR10H2, ADGB, RBMY1J, IQSEC3, TMC7, ZBBX, ZNF674, MMAB, LPAR4, NSUN7, C6orf89, KNL1, B4GALNT1, DNAI4, PAOX, SLC35F5, CLXN,
IL3, HS1BP3, ADGRG2, CA5B, MAGED1, FICD, ZNF613, S1PR4, IL10, GML, EZH1, MYH14, TSPO2, C2CD2, MS4A5, IL4, HTR5A, SLC1A5, TSGA10, CYP2C9, FMNL1, HSD17B3, GRIN2A, COL11A1, AQP9,
ZNF768, PZP, SLC22A2, KDM4C, THAP3, TESPA1, CCT6B, PAX8, DNAH9, IL33R, SLC13A4, CABP5, KERA, BTNL2, ATP8B3, IL1R1, MAGEC1, DTX3, PDE1C, MOG, PLAG1, KCNJ5, DOCK10, MZB1, B3GAT3,
LDLRAD4, ATXN3L, MARS1, ARMCX3, CFAP43, UNC13A, SLC50A1, HSD3B1, PAX7, KLHL27, JAK3, ALK, NFE2L1, ZNF506, PLCB1, NKX3-2, GJC2, DDX4, PRAMEF13, FAM168A, MTNR1A, TCP11L1, VEZT, ARL14, MORN1,
PLA2G4C, MYOD1, CEP104, CCDC144A, ULBP2, ICAM4, RAB3GAP1, RBP3, KRT33B, PLA2R1, ELL, CFAP46, PNKD, PHF7, ADAM30, DLX4, RAG1, ANP32D, MAGIX, SCCPDH, ALDH1L1, PLEKHG5, GK2, PRDM9, IFNA1,
RCBTB2, SNX11, DAO, ADAM12, CSF3R, MCOLN1, SNPH, OR1F1, CHRNA4, KCND1, CHRM2, KCND2, MINAR1, SOX1, DNAAF11, SLC13A1, SLC47A1, GPR45, SHH, NHLRC1, CPQ, OR3A1, KCNJ3, WWP2, CIAO3,
ADAM29, OR1A1, EFHC2, ZNF701, GNA15, AGPAT4, PRRG3, DAAM2, OSBPL2, ZFAND3, LOC124905743, TTBK2, TLR2, EIF4A2, SCMH1, TBXA2R, CTIF, TBX5, TAS2R10, USH1C, ZNF157, WNT8B, ALDH3B1, IGFBP1, RAB11FIP3,
IFNW1, CNGB1, ZNF671, ABCA1, AQP2, YIPF3, COL7A1, GPR17, BMP8B, GFRA4, NYX, NTRK2, FOXJ1, AVPR1A, CACNA1B, ZNF225, ULK1, HTR3B, STON1-GTF2A1L, BCAS1, ACKR2, OXCT2, OR2F1, SIGLEC8, MYO16,
SLIT3, INSL6, PDXDC1, CTXND1, IKZF1, ATF7IP2, KRTAP5-3, AMHR2, LGSN, CYLC2, MLLT1, DENND5A, SLC13A3, AIFM2, HTR6, HPCAL4, PPCDC, TESMIN, KAZALD1, AFF2, CATSPERH, KRT37, GRM7, ZFY, ZNF549,
PRAMEF12, INSR, HTR2A, WNT16, TCP11, GOLGB1, AKR1C4, KDM8, IFT20, PHKG2, SIGLEC9, BEST1, ACOT11, TSKS, ZNF548, GPR68, GPC4, S100A5, NHERF4, NTN3, RRAGD, GJA3, ZNF81, ZIC4, IFNA5,
EVX1, TNFRSF8, AGBL2, F7, KCNMA1, LRIT1, ITGA9, CFAP68, OCM2, PPARG, RPGR, DNMT3A, ARHGAP25, CNTN2, PGK2, SLC1A2, ATXN2, FSCN2, LOC124907090, SSTR4, CARD14, LHCGR, KCNE2, EPHA7, MKNK1,
LHFPL2, TCEANC2, RBMXL2, PRKCE, CD200R1, PDE11A, BNIP3L, P3H3, SSX3, GFRA2, NUDT13, SCARF1, LRP12, GABRG3, NXF2B, ERVMER34-1, FGF8, POM121L2, LHX3, MC5R, CREB3L1, PTGIR, SMAD2, CASS4, CFAP44,
CCL24, SPMAP2, SLC25A30, PRND, PACS1, CIITA, SYT1, P2RX1, SLC22A13, EVC, VAV1, MFGE8, ACBD4, AP4E1, USP11, ATP8B2, NINJ1, STXBP6, CHD6, APLNR, ZEB2, MYO7A, PTGER1, KRTAP1-3, SLC27A6,
ATP4A, ST6GALNAC2, SOS1, IL5RA, TDRKH, LRRC23, PRSS22, GDAP2, GABRA6, NDOR1, SPATA6L, GJB1, DOT1L, DNAJC6, DOCK1, POLH, GRIK3, SLC17A5, P2RX2, VIPAS39, DPF2, ZNF536, MPIG6B, AVPR2, KCNAB3,
FOXD3, NTM, PACC1, MBTD1, PRMT8, KCNK13, TUBG2, ZNF440, S100G, NEUROD2, FKBP14, EDA, SPO11, UCMA, LRRC3, SHC3, SLC22A11, BET1L, CASR, OR7A17, NCOR2, DGKE, PRELID3A, BTRC, VSTM4,
SPIN2A, FNDC3B, PRKACG, RUSC2, TMEM53, TP53AIP1, TLX1, SIK3, ZDHHC14, SERPINA5, DLGAP1, GLP2R, KIF16B, GNAT3, CNNM2, EP300, MROH9, KRTAP1-1, NIT1, OR1A2, ZNF682, ANKMY1, NLRX1, RAD21L1, GNG13

Decreased expression (1000):
PCNA, CDC20, UBE2C, CCNB2, CDC45, CDK1, KIF20A, AURKB, CCNA2, MAD2L1, PLK1, UQCR10, BIRC5, MCM3, STMN1, PSRC1, POLE2, TOP2A, ASPM, CCNB1, KIF14, NCAPH, NUSAP1, DCK, NUP85,
DLGAP5, MYBL2, GINS2, CEP55, FOXM1, HAT1, PBK, NCAPG2, KIF11, MCM6, HSPB1, RACGAP1, TTK, AXIN1, TRIP13, AURKA, ASF1B, ZWINT, PTTG1, CENPA, GINS1, PRPF4, FEN1, NEK2, TPX2,
FANCI, HMMR, S100A4, CDKN3, MCM7, HDAC2, LBR, RFC3, CENPU, PRC1, TIMM9, MCM5, PAFAH1B3, HMGB2, CDCA3, TK1, PARP2, KIF18B, CKS1B, DTL, DBF4, ITGB3BP, ITGAE, CENPM, RFC2,
SPC25, GTPBP8, MCM10, RRM2, LSM2, FABP5, DNM1L, ZWILCH, CYCS, DEPDC1, CDCA8, DEK, PARP1, TRMT5, ABCE1, CENPN, G3BP1, PGAM4, OIP5, UCHL5, CD320, SNRPE, BAG3, BZW2, IARS2,
PCLAF, RPA3, C1QBP, YKT6, H2AZ1, CDK7, ADI1, SPDL1, HJURP, TMEM109, CDC6, NUP37, SNRPA, HSPA8, NUP133, POLE3, XRCC6, VRK1, MELK, ARPP19, ANXA2, CKS2, KIF4A, MCM4, DNMT1,
HMGN2, KIF15, ZDHHC6, KIF23, TUBB6, FASTKD5, NDC80, NUP93, OXCT1, TEX10, PIMREG, CDK2, DNAJC9, ATAD2, GTF2A2, DTYMK, CCT4, MIS18A, RAD51AP1, CHEK2, DSN1, TMPO, DERA, RLIG1, POLR3K,
HACD3, DSCC1, DHFR, RFC5, TARBP1, TACC3, SRSF2, NUP107, HOXA5, LSM5, EXOSC8, SUV39H1, LSM3, ERCC6L, RFC4, SNRNP25, CCDC86, SNRPD2, SLC25A46, TROAP, DONSON, ESRP2, RRM1, LSM6, GMNN,
BCS1L, SMC4, FIRRM, BRCA1, POLR1A, KIF18A, POLA2, NCAPG, TUBB4B, HMGCS1, NLRP2B, PTGES3, MTHFD1, ADRB2, NELFCD, CDC7, PDSS1, RTCB, XPO1, IGFBP7, HMGN1, SHCBP1, HNRNPF, ENOPH1, IMPDH2,
CKAP2, DNTTIP2, SNU13, CDT1, TRIM28, PITPNB, HMG20B, PPID, STOML2, UBR7, MRPL39, COQ2, ARPC1A, CS, SRSF3, MRPS7, USP1, CCNC, UBE3C, GTSE1, KIFC1, IDI1, PSMD14, POLD1, LRIG1,
OAT, TOMM20, TSPAN6, MRPL3, SNRPD3, EZH2, NUP54, PLSCR1, GAR1, EXO1, TOMM22, MRTO4, EBNA1BP2, MRPL12, FBXO5, NAT10, LDHD, GLO1, YEATS4, CCNF, WDR12, C2CD5, TIPIN, SPAG5, TXNDC9,
ORC6, SRSF7, NCAPD3, NUDT15, CENPE, NHP2, TMX1, MKI67, NIP7, BICD2, CSE1L, NAA15, RAN, GYS1, TSPAN4, NSDHL, CBX3, BRIX1, ADISSP, TUBA1B, RPIA, TMEM14A, FASTKD3, DDX39A, GPSM2,
PMPCA, ZNF106, DUT, MSH2, NCAPD2, CCT2, ELOVL6, FBL, HMGB1, CPNE3, NUP62, ZNF274, APEX1, LIMA1, CENPS-CORT, PPM1G, DFFB, LMNB1, ALDH1A3, TRIP10, NCKAP1, GINS3, MT2A, AUNIP, MRPS2,
PLK2, TCEA2, TFDP1, KPNA2, HADH, STIL, LSM4, PCMT1, TRAP1, TCERG1, SNRPB, ACOD1, OXA1L, TDRD7, UBE2S, FANCG, YWHAH, SS18L2, PSMA2, DARS2, CDC25C, IRF8, ARL6IP1, PUF60, LINC02762,
NPR2, TMEM106C, RNPS1, SPTLC1, ATP5PB, CISD1, CAB39, CDK4, YARS2, DSG2, ADSL, RBM14-RBM4, HAUS4, PRPF38B, COQ3, NELFB, MOCS2, ACYP1, TWF1, ANP32E, TUBA1C, SLC25A5, CHAF1A, PAK1IP1, EFEMP1,
BID, THOC7, MSMO1, SYPL1, EIF3H, ANAPC1, EIF4E, FGFBP1, FUS, ENTR1, PCNT, TRIP6, RNF167, ANKRD10, PRMT1, KDM1A, MDH1, NUDT1, PSMD6, CCT8, SNRPG, RPL26L1, RNASEH2A, HNRNPA2B1, TOMM6,
NOL11, NEIL3, UTP6, RBMX, VTA1, DDX50, SUCLG2, CMC2, UXT, EIF3D, CCT5, IDH3B, RNPEP, ATP5MC3, SINHCAF, MAT2B, EXOSC9, POP5, TRAPPC3, CCT6A, PA2G4, COG2, TUBG1, RAB33B, PAXIP1,
PLK4, NOL8, RAD21, TTC27, NUP205, SLC1A3, NDFIP1, ECT2, LOC107986346, PPA1, INTS12, CBR3, HSPE1, WDR77, PARPBP, MRPL17, RGS2, TMSB10, CACYBP, PAGR1, EIF2S1, HSPA4L, COG7, PALB2, LYRM2,
ITGB1BP1, TJP2, COASY, BARD1, HNRNPR, SGK1, FXN, MAK16, AKT1, PSME3, MRPL16, NIF3L1, DNAJA1, CENPF, NOLC1, CUTC, UTP20, TARP, MRPS35, HNRNPAB, POLR2K, CAV2, MED21, TOPBP1, MCRS1,
RUVBL2, PHB2, NDC1, SNRPA1, NOP16, HELLS, NME1, BORA, CAPN15, MMADHC, FJX1, FIS1, SLC25A32, KCTD3, AGPAT5, RPL39L, NPM3, MRPS17, PPIH, RPP30, TFAM, GEMIN6, MRPL46, TTLL12, MRPS27,
SDHB, NMD3, NETO2, SIGMAR1, VANGL1, UBA2, MYC, DDX46, MTRR, TMEM33, ATP5F1C, NOP56, MRPL42, RPL36A, RPL35, MRPS16, SRMS, TIGAR, GET3, NEMP1, ATP5PO, ATG5, SLC25A10, PCCB, ALDH7A1,
UBAC1, DBI, MYCBP, ARPC5, CAMK2N1, POLA1, UGCG, MRPL58, B4GAT1, GRWD1, PLEKHJ1, CDC25B, ACSL3, HAUS7, CCT7, S100A14, TUFM, PYGL, H2AX, ZNF207, IMMT, BUB3, NDUFA8, F3, DHX29,
XRCC5, SARS2, TEAD1, HNRNPM, LAP3, CASC3, PRPF31, UBP1, TIMELESS, BANF1, PPP1R8, GNAI3, COPS4, PSMA3, NPM1, EXT1, RMI1, NOC3L, CAV1, AIDA, MS4A6A, TFB2M, RPL21, MT1X, SDHAF3,
POLR2F, CCT3, HACD2, RPL14, POLG2, SUPT16H, CEBPZ, MIS12, MCTS1, CAND1, RYR1, LRRC40, NPDC1, RNF138, PSMA4, SESN1, MRPL40, PRRG4, ST13, CCDC59, IPO4, CCNB1IP1, NASP, PSMB7, KIF2C,
WDR82, NXT1, KARS1, MRPL9, SMYD2, EMC8, PAICS, ENY2, MYL6B, FKBP1C, IPO7, RPL17-C18orf32, ANXA3, SLC35F2, SERBP1, PFDN1, MRPL23, NME4, DDB2, RPS5, PDLIM3, BACE2, UBE2L3, EIF4A3, SNRPB2,
KANSL2, FPGS, GZMK, CDC23, CDCA4, GYG1, BLOC1S1, NUCKS1, IFRD2, ELAVL1, IFITM3, TPR, MRPS34, MRS2, FDFT1, TDP1, NDUFB6, ATP5F1D, SLC6A15, PRMT5, MEX3D, MTX2, VBP1, MAPK1, UGP2,
HDHD5, CENPI, SKP1, H1-10, TP53RK, INPP4B, SLC5A6, SLBP, TSNAX, MED24, UBE2M, ERI2, BCKDK, RAI1, GTF2H5, ELAC2, H2AC25, ATP5PF, ABHD17A, HIGD1A, MCMBP, BUB1B, NPLOC4, RPS6KA4, RANGAP1,
GALP, CCDC51, TTF1, SNRPF, UBE2G2, SYNCRIP, NIT2, GPD1L, RPL22, CD58, DBR1, TUBA1A, GEMIN4, PEX3, HTD2, PSMG1, LYSET, VDAC3, UQCRFS1, EIF4H, TRA2B, GNB2, HARS1, NOC2L, NDUFS3,
MCAT, PTK2, UBL3, GPS1, MRPS22, COTL1, TRIM22, BTBD2, LARP7, GRSF1, DHX15, GUK1, AKR7A2, NDUFA7, PSMD8, GNPDA1, SUZ12, OLA1, LRRC47, LYPLA1, BSPRY, PPP2R1A, NT5DC2, RPL38, PSMD3,
HEXIM1, VMP1, GCSH, NUTF2, MRPL35, SSBP1, CUL1, RPRD1A, HIRIP3, SELENOW, RPS27A, CCDC85B, CLN6, POP7, ABITRAM, EIF3E, UNG, NDUFB3, RAD54L, NRIP1, EMP2, SF3B4, RPS3A, SRRM1, PUS7,
PSMC3IP, APH1A, RPL12, ZNHIT3, RPL27, SMARCB1, RPS15A, NXT2, CRLF3, MAZ, RHOA, LSM12, NDUFC1, CCNE2, LGALS3BP, KRT14, CD81, NDUFA9, SMC6, TMEM38B, CALM3, UTP25, CTSV, BLM, GOLM1,
TIMM8A, BCL7B, LSM8, RPL9, ELP5, GDI2, NMU, PISD, TAX1BP3, TBP, TEFM, DDX1, QARS1, CALML5, DNAAF5, NR2F2, URB2, PSMC6, VDAC1, TP53, CCL19, FKBP3, DCAF16, MXRA7, TIMM13,
EIF3I, CAPRIN1, GPX3, EIF3K, RPL11, KLHDC3, GTF2F2, PPP1CC, U2SURP, NFIB, RUVBL1, KANSL1, EIF2B1, ORC3, CRYZ, LY6E, BOLA1, RPS19, SLC25A11, ECD, RPS9, GSTK1, P2RX5, DNAJB1, PRCC,
CHEK1, TIMM23, NDUFA10, OSGEPL1, TSPAN14, INPP5F, GEMIN2, MRPL4, RPL4, CTDNEP1, GDE1, TCTA, KIF22, HSBP1, HMGN4, POLR2H, PFAS, NUP43, RAB27A, APEH, CBFB, HNRNPA3, SAMM50, FBXO3, ALG6,
SUMO2, PDCD10, MAP3K6, ANP32B, CITED2, JPT1, MRPS33, SYNGR3, MTPAP, S100A2, GTF3C4, MRPL33, ARF5, MT1E, PTDSS1, ECHDC1, S100A6, GPHN, SPRY2, SPINK5, SNRPC, NDUFA3, SRRD, COMMD9, SNX5,
RPL36AL, MEIS2, CPSF6, FBXW2, FAM3C, NAE1, NUP155, RAD51C, SDAD1, RPS21, LY6D, COMMD1, MTREX, PPP2R2A, PSMD12, HSP90AB1, LOC102724594, MAP2K1, POLK, UQCRC2, SLIRP, COMMD8, RRP15, HSPBP1, TEAD4,
TIMM10, AIMP1, GPN1, POLR3F, ADH5, CHORDC1, HOXA10-HOXA9, LIN7C, SSRP1, MAP2K2, ISOC1, SRSF9, CA9, DUS1L, LAS1L, SPRR1B, METTL9, RPS2, UBE2N, TUBB, MREG, MRM3, ATP5F1B, EIF3B, MBOAT2,
RSRC1, MTERF3, RPL18, GADD45B, LOC128966597, FXYD6-FXYD2, MDC1, NANS, LSM7, PSIP1, EIPR1, RBX1, CAPN2, METTL17, RAD51, CCNG1, PLEKHB2, RPL36, DPM1, TCOF1, DNA2, THOP1, WDR3, MKKS, TUBB2A,
MPHOSPH10, TIPRL, STAT1, POLR1G, SERPINB13, RPL18A, LETMD1, EEF1A1, UFD1, CDC42EP4, RANBP1, TMOD3, OGFOD1, RPL29, FRAT2, PUM3, TSPO, CXCL13, TRMT2A, DHTKD1, MTARC1, PMM2, NPY, PSMG2, SFRP1,
PLP1, ZNF146, SMPD4, PSMC2, RPS7, ASDURF, MRPS10, YME1L1, MED28, LAMB1, RNF115, HNRNPK, PTBP1, KLK2, STOM, LIPT1, CENPX, KIF20B, MGP, PTMA, ERLIN1, PIK3R4, SLC2A4RG, PSMB9, NR2F6,
AK8, NOAZFP, ZBED8, CEP76, TTI1, B2M, DCTPP1, MATR3, SRSF6, AGL, SMNDC1, DCTN3, PPIA, CDC42SE1, FKTN, PUS1, ESPL1, TRMU, HCFC1R1, MRPL15, RPS10, ENPP2, SF3A1, CNBP, RSU1
